Organism: Mus musculus
Source: Enrichr library RNA-Seq Disease Gene and Drug Signatures from GEO
Set type: genes differentially expressed between conditions of a GEO RNA-seq study
Resource: http://www.ncbi.nlm.nih.gov/geo/

Up-regulated or higher (499):
Acaca, Acad9, Acat1, Acin1, Acly, Aco2, Acss2, Actr3, Adrb3, Agpat2, Akr1a1, Alb, Aldh2, Anapc5, Ano1, Anp32a, Anpep, Apobec3, Apoe, Arf1, Arglu1, Arpc1b, Arpc5, Atp5f1a, Atp5f1b,
Atp5f1c, Atp5mc3, Atp5pb, Atp6v1c2, Atrx, BC005537, Bclaf1, Brd2, Bsg, Bst2, Btf3, C130074G19Rik, C1qa, C1qb, C1qc, C3, Calm2, Calu, Cap1, Capzb, Cbr2, Cbx6, Ccnd1, Ccnl1, Ccnl2,
Cct2, Cd24a, Cd34, Cd74, Cd9, Cdc42, Cdc42se1, Cdh1, Cdk4, Cdkn2c, Cdo1, Ceacam1, Cfd, Cfl1, Chchd2, Chd3, Chd9, Chpt1, Cldn3, Clec3b, Clk1, Clta, Clu, Cnbp, Col16a1,
Col1a1, Col1a2, Col3a1, Col4a1, Col5a1, Col5a2, Col5a3, Comt, Coro2a, Cox4i1, Cox6a1, Cox6c, Cox8a, Coxfa4, Cracr2b, Cs, Csn1s1, Csnk1a1, Csnk1d, Csrp1, Ctbp1, Ctdsp2, Ctnna1, Ctnnb1, Ctsb,
Ctsd, Cyb5b, Cyc1, Nopchap1, Dapk1, Dazap2, Dbi, Dcn, Ddi2, Ddx17, Ddx39b, Ddx5, Dgat2, Dpt, Dstn, Dynll2, Echs1, Eef1b2, Eef1g, Eef2, Egr1, Ehf, Ehmt2, Eif4a1, Eif4a2,
Eif4b, Eif4g2, Eif4h, Eif5a, Elf5, Eln, Elovl6, Eno1b, Epcam, Erbb3, Esrp1, Etv6, Ewsr1, Ezr, F13a1, Fabp5, Fads1, Fasn, Fau, Fbn1, Fstl1, Ftl1, Fus, G3bp1, Gapdh,
Gas6, Gjb2, Gm10182, Gm10709, Uba52rt, Gm12191, Gm20716, Gm21596, Gm5641, Gm7336, Gm9794, Gnb1, Gnb2, Gng12, Gpd1, Gpt2, Gpx4, Grhl1, Grn, Gstz1, Gtf2i, H1f0, H2-Aa, H2-Ab1, H2-D1,
H2-Eb1, H2-K1, H2-Q10, H2-Q4, H2-Q6, H2-Q7, H2-T23, H2az1, H3f3a, H3f3b, Hdgf, Hjurp, Hmgb1, Hmgb2, Hnrnpa0, Hnrnpa1, Hnrnpa2b1, Hnrnpa3, Hnrnpab, Hnrnpdl, Hnrnph1, Hnrnpk, Hnrnpl, Hnrnpm, Hnrnpu,
Hnrnpul2, Hp1bp3, Hsp90ab1, Huwe1, Idh1, Ifi27, Ifitm3, Igfbp4, Igfbp5, Igfbp6, Irx1, Irx2, Itga6, Itm2b, Jund, Kit, Krt18, Krt19, Krt8, Lamb1, Lamc1, Lamp1, Lamp2, Laptm4a, Ldb1,
Ldha, Leng8, Lmo4, Lpl, Luc7l3, Lum, Ly6e, Ly6a, Lyz2, Lzts2, Map3k1, Marcks, Marcksl1, Mat2a, Matr3, Maz, Mcl1, Mdh1, Mdm4, Me1, Mgst1, Miga1, Mki67, Mknk2, Mmp2,
Morf4l2, Mpc1, Mrfap1, mt-Atp6, mt-Co1, mt-Co2, mt-Co3, mt-Cytb, mt-Nd4l, mt-Nd5, Mtch1, Muc15, Mup10, Mup11, Mup14, Mup18, Mup19, Mup9, Mxd4, Myh11, Myl6, Mylk, Naca, Ndufs2, Nedd4,
Nfat5, Nfkbia, Nisch, Nktr, Noct, Nono, Npc2, Npm1, Nrep, Nucleolin, Nudt4, Numa1, Nxf1, Oaz1, Ogfrl1, Ogn, Ogt, Pabpc1, Pcbp1, Pcbp2, Pcx, Pdha1, Pdhb, Pdia3, Pebp1,
Pgd, Phlda1, Pi16, Gpi1, Pkm, Pla1a, Plb1, Plekha6, Plin2, Pmp22, Pnisr, Pnpla3, Postn, Ppia, Ppib, Ppp1cb, Ppp1cc, Ppp2r5a, Prdx1, Prdx2, Prpf38b, Psap, Psmb4, Ptbp1, Ptges,
Ptma, Ptms, Ptprf, Pxdn, Pygl, Rab3gap1, Rack1, Rad21, Ralgds, Ran, Rbm25, Rbm3, Rbm39, Rbm5, Rbp4, Rcc2, Retn, Retnla, Rgs5, Rin2, Rnase4, Rnf213, Rpl10, Rpl10a, Rpl10a-ps1, Rpl13,
Rpl13a, Rpl14, Rpl17, Rpl18, Rpl21, Rpl22, Rpl23, Rpl23a-ps3, Rpl24, Rpl26, Rpl27a, Rpl3, Rpl32, Rpl34-ps1, Rpl35a, Rpl36, Rpl36a, Rpl37, Rpl37a, Rpl38, Rpl39, Rpl4, Rpl6, Rpl7, Rpl7a,
Rpl8, Rpl9, Rplp0, Rplp1, Rplp2, Rps10, Rps11, Rps12-ps3, Rps14, Rps15, Rps15a, Rps16, Rps17, Rps18, Rps19, Rps2-ps10, Rps20, Rps21, Rps24, Rps25, Rps26, Rps27a, Rps27rt, Rps29, Rps3,
Rps3a2, Rps3a3, Rps4x, Rps5, Rps6, Rps7, Rps8, Rps9, Rpsa, Rspo1, Rsrp1, Rtn4, Samhd1, Sat1, Scara5, Scd1, Scd2, Sdcbp, Sdha, Selenop, Serbp1, Serinc3, Serpinh1, Sesn3, Sf3b1,
Sf3b2, Sfpq, Sh3pxd2b, Sidt2, Slc1a5, Slc25a1, Slc25a10, Mup1, Slc25a3, Slc25a39, Slc38a6, Slc39a14, Slmap, Smarcd2, Smg1, Snrnp70, Snrpb, Snx5, Son, Sorl1, Sox10, Sox4, Sparc, Spint2, Spop,
Srebf1, Srrm2, Srsf1, Srsf11, Srsf2, Srsf3, Srsf5, Srsf6, Srsf7, Ssb, Stat1, Stat3, Stat5a, Stmn1, Sun2, Taldo1, Tap1, Tapbp, Tardbp, Tceal9, Tgfb3, Thrsp, Thy1, Timp2, Tkt,
Tle5, Tmbim6, Tmem176b, Tmem59, Tmpo, Tmsb4x, Top2a, Tpm3, Tpt1, Trps1, Txn1, Txnip, U2af2, Uqcrc1, Uqcrc2, Uqcrfs1, Uqcrh, Wfdc18, Ywhae, Zc3h11a, Zfand5, Zfp36l1, Zfp740

Down-regulated or lower (499):
Depp1, Jcad, Abat, Abcd2, Abcg1, Acad11, Acox1, Acp5, Acsl1, Acta1, Actb, Actn2, Actn3, Acvr1c, Adamts5, Adcy5, Adgre5, Adgrf5, Adgrl4, Adipoq, Adipor2, Adss1, Agt, Ahcyl2, Ahnak,
Akap12, Akr1cl, Alas1, Alas2, Aldoa, Ampd1, Ankrd23, Ano10, Anxa2, Anxa5, Anxa6, Aoc3, Ap2a2, Aplp2, Apobec2, App, Aqp1, Aqp7, Arhgap29, Arhgap31, Arxes1, Arxes2, Asns, Asph, Atf5,
Atp1a2, Atp2a1, Atp2a3, Atp2b4, Atp9a, Bcap31, Bgn, Bltp3b, Bmp3, Bmpr2, Bnip3, C2, C4b, Ca3, Cacna1s, Calr, Canx, Casq1, Cat, Cav1, Cav2, Cavin1, Cavin2, Ccdc80, Ccl11,
Ccnd2, Ccng1, Ccpg1, Cd300lg, Cd302, Cd36, Cd59a, Cd81, Cdh5, Chp1, Chrdl1, Chst11, Cidec, Ckm, Clic4, Cltc, Cmklr1, Cmya5, Col4a2, Col6a1, Col6a2, Col6a3, Cox6a2, Cped1, Crim1,
Csde1, Csn1s2a, Csn2, Csn3, Cyp2e1, Cyyr1, Daglb, Deptor, Des, Dlc1, Dock11, Dock8, Dram1, Dst, Dusp3, Ebf1, Ech1, Ecm1, Eef1a1, Eef1a2, Eeig2, Eepd1, Ehd1, Ehd2, Ehd3,
Eif4a-ps4, Emp1, Enc1, Eng, Eno1, Eno3, Enpp2, Entpd4, Epas1, Ephx2, Eprs1, Esr1, Esyt1, Ezh1, F3, Fabp3, Fabp4, Fads3, Fah, Fam20c, Fbln2, Fbln5, Fcgbp, Fgf10, Fgfrl1,
Fhl1, Fitm2, Fkbp9, Flnc, Flt1, Fmr1, Fn1, Fndc3b, Fry, Fsd2, Fth1, Fzd4, G6pdx, Gaa, Gas7, Gask1b, Ghr, Glb1l2, Glycam1, Rpl15-ps6, Gm10052, Gm10123, Gm10221, Gm10288, GM11518,
Gm12715, Gm12918, Gm15459, Gm17383, Gm28438, Gm28439, Gm28661, Gm29216, Gm4366, Gm45234, Gm6136, Gm6206, Rps7-ps3, Gm6750, Gm8355, Rps27a-ps3, Gm8730, Gm8797, Gm9385, Gnai1, Gpnmb, Gpx3, Grina, Gstm1, Gulp1,
H6pd, Hba-a1, Hbb-bs, Hbb-bt, Heg1, Hip1, Hipk1, Hipk2, Hipk3, Hjv, Hmgcs1, Hmgcs2, Hmgn2, Hrc, Hsd17b4, Hsdl2, Hsp90aa1, Hspa12a, Hspa5, Hspa8, Hspb1, Hspb6, Hspg2, Htra3, Ifi27l2a,
Igf1, Igf2, Igfbp3, Il4ra, Il6st, Iqsec1, Irs2, Itga7, Itih5, Ivns1abp, Jam2, Jph2, Jpt2, Kdr, Klf14, Klhl41, Klhl9, Lalba, Lao1, Laptm4b, Lars2, Lcn2, Ldb3, Lep, Lgals1,
Lhfpl2, Lipe, Lpgat1, Lpin1, Lrg1, Lrp1, Lrrc58, Ltbp4, Map3k20, Map4, Mb, Mbnl2, Mcam, Mdfic, Mest, Mfge8, Mfn2, Mgst3, Mmd, Mmp28, Mrgprg, mt-Nd1, mt-Nd2, mt-Nd3, mt-Nd4,
Myadm, Mybpc1, Mybpc2, Mycbp2, Myh1, Myh2, Myh4, Myh9, Myl1, Mylpf, Myl12a, Mylk2, Mylk4, Myo18b, Myo1c, Myoc, Myom1, Myom2, Myot, Myoz1, Mypn, Nap1l1, Ndrg2, Neb, Net1,
Nfe2l1, Nid1, Nnat, Npr3, Nrap, Nrp1, Ntrk2, Obscn, Odc1, Ogdh, Oxtr, Palld, Pakap, Palmd, Pam, Pank3, Paqr9, Parva, Pcdhgc3, Pck1, Pcolce2, Pde2a, Pde3b, Pde4dip, Pdk2,
Pdk4, Pdzd2, Pecam1, Peg3, Per1, Pfkm, Pgam2, Pgm2, Phf8, Phgdh, Phka1, Pkia, Pkp2, Plaat3, Plagl1, Plec, Plin1, Plin4, Plod1, Pltp, Plvap, Pmepa1, Pnpla2, Podn, Pparg,
Ppfibp1, Ppp1r3a, Ppp2r1b, Prelp, Prkar2b, Prkce, Prnp, Prpf8, Prps1, Psat1, Pten, Ptp4a1, Ptp4a3, Ptprb, Pvalb, Pygm, Qki, Rarres2, Rasa3, Rasgrf2, Rgl1, Rhoa, Rnd3, Rock2, RP23-145I16,
Rpl10-ps1, Rpl10-ps3, Rpl14-ps1, Rpl15-ps3, Rpl19, Rpl28, Rpl28-ps1, Rpl29, Rpl30-ps9, Rpl31-ps8, Rpl36a-ps2, Rpl41, Rpl6l, Rpl7a-ps11, Rpl9-ps6, Rps12, Rps12l1, Rps15a-ps7, Rps2, Rps23-ps1, Rps3a1, Rps6-ps4, Rpsa-ps10, Rtn2, Ryr1,
S100a11, S1pr1, Scn4a, Scp2, Sec24d, Serinc1, Serpina3c, Serpine1, Serping1, Sfrp5, Sgms1, Sh3glb1, Sh3pxd2a, Sik2, Sipa1l1, Slc1a3, Slc22a3, Slc27a1, Slc34a2, Slc5a3, Slc6a13, Slc9a6, Slit3, Smoc1, Smpd3,
Smyd1, Sncg, Snrk, Sod3, Sorbs1, Sort1, Spp1, Sptan1, Sptbn1, Sqstm1, Srl, Srp54a, Srpx2, St13, Steap4, Sulf2, Sumo2, Svep1, Syap1, Synm, Synpo, Synpo2, Tacc2, Tcap, Tead1,
Tenm4, Tent5c, Tex2, Tgm2, Tgoln1, Thbs1, Thbs2, Timm23, Timp3, Timp4, Tmcc3, Tmed5, Tmem120a, Tmem38a, Tmem43, Tmem45b, Tnnc2, Tnni2, Tnnt3, Tns1, Tns2, Tnxb, Tpm1, Tpm2, Tpt1-ps3,
Trarg1, Trdn, Trf, Trp53inp2, Tsc22d3, Ttn, Tuba1a, Tuba1b, Txlnb, Ucp2, Utrn, Vcl, Vnn1, Vsir, Vwa8, Vwf, Wap, Wwtr1, Xirp2, Ybx3, Ywhaz, Zmiz1, Zfp106, Zfp423

Gene list: Ezh1 Mammary gland knockout GSE70440
Study: GSE70440
